# BRD-K26300881_-666_MCF7_6.0_h_10.0_um

Organism: Homo sapiens
Source: Harmonizome dataset LINCS L1000 CMAP Signatures of Differentially Expressed Genes for Small Molecules
Set type: small molecule perturbation
Association: gene-small molecule associations by differential expression of gene following small molecule perturbation
Measurement: gene expression by L1000 assay

Increased expression (35):
- 1060P11.3
- ABCB6 (ATP binding cassette subfamily B member 6 (LAN blood group))
- ABHD4 (abhydrolase domain containing 4, N-acyl phospholipase B)
- AKR1B10 (aldo-keto reductase family 1 member B10)
- AKR1C1 (aldo-keto reductase family 1 member C1)
- ATP6V1D (ATPase H+ transporting V1 subunit D)
- CBR3 (carbonyl reductase 3)
- CRIM1 (cysteine rich transmembrane BMP regulator 1)
- FOSL1 (FOS like 1, AP-1 transcription factor subunit)
- FTH1 (ferritin heavy chain 1)
- G6PD (glucose-6-phosphate dehydrogenase)
- GAB2 (GRB2 associated binding protein 2)
- GCLC (glutamate-cysteine ligase catalytic subunit)
- GCLM (glutamate-cysteine ligase modifier subunit)
- HACD1 (3-hydroxyacyl-CoA dehydratase 1)
- HMOX1 (heme oxygenase 1)
- HSPA1A (heat shock protein family A (Hsp70) member 1A)
- IL1R2 (interleukin 1 receptor type 2)
- KRT18 (keratin 18)
- MAMLD1 (mastermind like domain containing 1)
- ME1 (malic enzyme 1)
- NQO1 (NAD(P)H quinone dehydrogenase 1)
- P3H2 (prolyl 3-hydroxylase 2)
- PGD (phosphogluconate dehydrogenase)
- PIR (pirin)
- PLPP3 (phospholipid phosphatase 3)
- S100A7 (S100 calcium binding protein A7)
- SERPINE2 (serpin family E member 2)
- SLC2A1 (solute carrier family 2 member 1)
- SLC7A11 (solute carrier family 7 member 11)
- TKT (transketolase)
- TRIM16 (tripartite motif containing 16)
- TSKU (tsukushi, small leucine rich proteoglycan)
- TXNRD1 (thioredoxin reductase 1)
- UCHL1 (ubiquitin C-terminal hydrolase L1)

Decreased expression (35):
ISG20 ISG15 SLC4A4 PELI1 SPINK1 SCUBE2 IGFBP2 NDN KRT23 SCGB2A2 ASPN SPARCL1 SERPINA3 TIMP1 FBLN2 COL5A2 SLC2A10 SPRED2 TFF3 APOD COL3A1 RGCC TCIM IFI6 MGP
VCAN MTUS1 POU2AF1 IGF2BP3 LGALS1 EIF5A RGS10 TRPM4 MMP9 JAM3
